Organism: Mus musculus (genes given as human orthologs)
Source: Harmonizome dataset GEO Signatures of Differentially Expressed Genes for Gene Perturbations
Set type: gene perturbation
Association: gene-gene associations by differential expression of gene A following perturbation of gene B
Measurement: gene expression by microarray

Increased expression (200):
ACBD7, ADGRA2, ADRB1, AKAP1, ALDOC, AMPH, ANKRD7, AP1G2, ARHGDIA, ARL14, ARSJ, ASH2L, ASPA, ATP6V0D2, ATP6V1B1, ATPAF1, BBOX1, BIRC2, BOK, BTBD9, C1orf159, C3, CA13, CA2, CA8,
CAP2, CAPSL, CCDC172, CCDC3, CD14, CD200R1L, CD5L, CDKN3, CDO1, CERK, CES1, CHAD, CHD2, CHD4, CHI3L1, CHMP7, CLCA1, CLEC4D, CLEC5A, CLEC6A, CLIC6, CLIP4, CLK4, COMMD3, COPRS,
CP, CRACR2A, CXCL3, CXCL6, CYBA, CYP2F1, CYP3A7, DAPL1, DCDC2, DOLPP1, DRAM1, DSEL, EFNB3, EGLN3, EIF4E, ELAC2, ELP4, EPYC, ESF1, ESRP2, EVX1, EYA2, EZH2, FANCL, FAT2,
FBXL3, FBXO45, FBXW11, FGFR3, FLI1, GABPB1, GABRP, GALNT17, GDE1, GDPD3, GMPR, GNS, GOLGB1, GPN3, GPNMB, GPX6, GPX8, GRID2, GSK3B, HABP2, HHLA1, HKDC1, HP, ICAM1, IGFALS,
ITGB1, ITPRID1, KALRN, KCNJ8, KCNS3, KCNT2, KCNU1, KDM4A, KIAA0753, KRT14, KRT17, KRT7, LMTK2, LTB, LTBP2, LY6D, MBNL3, MCTP1, MGAT3, MGAT5B, MICAL1, MLLT3, MMP3, MPZL2, MRGPRD,
MRPL35, MSLN, MUC20, NEGR1, NFKBIA, NFKBIE, NFRKB, NINJ2, NKTR, NR2C2, ODF1, OLFM4, OR5M11, PADI2, PCLO, PDE6C, PLK4, PRCP, PROK1, PRR23A, PSD2, PSENEN, PYGO1, RASSF6, RBM24,
RBP1, REEP3, RNH1, RPL13, SESTD1, SF3A1, SFTPD, SH3BP5, SLC27A2, SLC4A3, SLCO1A2, SMOC2, STEAP4, SURF2, SYNE4, SYTL2, TANK, TBC1D31, TGFB1, TGM2, TGM7, TICAM1, TLE2, TMEM176A, TMEM176B,
TNF, TNFSF10, TNIP3, TREM1, TTC33, TTC9, TTC9B, UGT2B10, USHBP1, USP44, VANGL2, VCAM1, VEGFC, VPS37D, VSIG1, WDR5, WFDC2, WHR1, WWP1, ZBTB38, ZCCHC14, ZNF516, ZNF616, ZNF764, ZSCAN30

Decreased expression (269):
GUCY2F, DOC2B, MFSD2A, SLC45A1, SYT16, SLC2A1, CCDC88C, OSBPL10, RAB3C, GJB4, SLC30A10, SNAP25, METTL25B, TGM4, LPAR4, PSMD11, CGGBP1, CHGA, NCAPH, APBB1, GAP43, GLB1L2, TMEM121B, CCL28, SLC2A12,
TRIM26, DDC, CEACAM1, MTIF3, ARMC5, PTPRF, GGT1, ABR, MLEC, MGLL, SLC35G6, YBX2, NDFIP2, RAB11B, TBX4, SLC30A2, TCAF2, SULT4A1, A2M, LRP5, HMGCS2, VEZT, STMN2, EGF, SLC25A30,
GNG10, ADGRF4, RSAD2, AP1M1, WIF1, BRD9, OR5I1, GLB1L3, UPB1, DPPA2, UFD1, CHODL, RNF41, GK2, ATP4A, ADO, PFN4, OR51D1, EBF2, TRPV6, ESCO1, BTG1, SGMS2, MS4A15, OR8H1,
TENT2, GSDMA, ZNF668, SDHAF3, CHST13, MS4A5, SECTM1, SH3GLB2, PCDHB11, ATPAF2, MYL12A, SLC6A2, CHRNA3, KHNYN, VAT1L, ZDHHC2, PIEZO2, ZNF697, NEFL, TGM5, CDK20, SGK1, NKX2-6, NGEF, ERI3,
GABBR1, QTRT1, PLA2G2C, C1S, TAOK1, BCL2L12, GK5, ANKH, ATP6V1C2, SLC26A4, XCR1, DERL3, ST3GAL5, PYCR1, SYMPK, NEUROD6, CRYBA2, G6PC2, SYT10, LCAT, TGFBR3, PAPSS2, PEX1, ABCA5, DYNC1LI1,
SLC12A8, GNMT, MYL9, HIGD1B, ZDHHC22, ADGRG7, PROM2, TRIM41, NPHP4, VTA1, DEPDC5, PKNOX2, IFI30, TTPAL, DBH, BHLHA15, CSAD, PCP4, SLC9A2, SRD5A2, RFX6, ALDH6A1, PELO, CDH17, PNLIPRP1,
LEKR1, ZNF654, EIF4ENIF1, SSU72, AFAP1, GRID1, RGS2, SATB1, PYM1, IL6R, TMEM45A, GPR155, PRLR, CCDC107, SPNS1, PHF12, GRP, SERPINE2, DHX38, RAB39B, PLAC8, HTR3A, PPP2R5A, MAN1A1, MEPCE,
CMAS, ABHD3, LRRC52, OAS2, LGI1, HIF1AN, SLCO4C1, CDH26, PRPH, FGL1, OR5H15, CDH6, SLC7A8, CACNA2D1, KDM2A, MME, ATP12A, SPINK1, DMBT1, KCNH2, ASRGL1, NKX3-1, PDE6H, SLC22A1, FIZ1,
MAP1B, BBS5, E2F7, SNRPB, RPS6KA1, AGTR1, TROAP, SLC18A2, OR6F1, ARFGEF3, TMCC3, TMEM47, GRID2IP, NPY, IQGAP2, COBLL1, ENPP2, CRABP1, CTNS, RGS13, RNASE1, B3GALT5, CITED2, H2BC10, HMGB4,
RIT2, HHIP, GPR83, RCBTB1, AZGP1, RARS1, SPOCK2, PANX3, PSCA, SOD2, NEK11, CDH8, GLRB, GZMH, XKR9, TH, SPINK5, MYH11, DACH2, ID4, SOCS4, PDE7B, SLC35C1, FBP1, UCHL1,
CLMN, RAB7A, PSPC1, ANXA13, ACRBP, RSPRY1, PPP1R17, APOF, BMPR1B, DNAH10, TPMT, PAX5, AASS, ABO, TFF3, ZC3H8, TMEM70, S1PR3, TMBIM4

Gene set: IKBKB_Constitutional activation_GDS4119_621_mouse_Prostate epithelium
Study: GDS4119
Link: http://www.ncbi.nlm.nih.gov/geo/query/acc.cgi?acc=GDS4119
